Gene list: Pycard KO mouse GSE30769 sample 2770
Species: Mus musculus
Database: Enrichr library Gene Perturbations from GEO
Study: GSE30769
Set type: genes differentially expressed after knockdown, knockout, mutation or overexpression of the named gene
Resource: http://www.ncbi.nlm.nih.gov/geo/

Up-regulated or higher (314):
1500032P08Rik 2210419D22Rik 2610036A22Rik 3110027N22Rik 4930403D09Rik 4930577N17Rik 5830407E08Rik 6330407A03Rik 6430537I21Rik 9030425P06Rik 9330115C17Rik 9930031P18Rik A130010C12Rik A130012E19Rik A330023F24Rik A930004J17Rik Aaas Abca7 Acap1 Ackr3 Acss2 Adgre4 Adgre5 Adgrg6 Adra2a
Aff3 AI605517 AI661384 AI987944 Aif1 Aldh16a1 Aldh1a2 Alpk2 Amigo2 Anxa6 Ap1b1 Apobec3 Apoc2 Areg Arl15 Armc5 Arrb2 Asgr2 Atg2a Atp6v0a2 AU015263 Aurka AW146154 AW555355 B230117O15Rik
B830007D08Rik Bak1 Batf3 BC035044 Bcl3 Birc5 Bkgd Blnk C130057M05Rik C86753 Cacna1d Capns2 Cass4 Ccdc80 Ccl4 Ccna2 Ccnb2 Ccr2 Cd163 Cd24a Cd5l Cd6 Cdc20 Cdc45 Cdca3
Ceacam15 Cenpe Cenpq Cep55 Chn2 Ckap2 Clec2i Cln6 Colec12 Cox6b2 Cpsf7 Crybb3 Csnk2a1 Ctdnep1 Ctse Cttn Cxcl14 Cxcl2 Cxcl5 Cyp27a1 Cyp4a12a Cyp4f18 D4Ertd76e D5Ertd255e D9Wsu74e
Dapk1 Ddias Depdc1a Depdc1b Dhrs11 Dok2 Drap1 Dtx3 Dtx4 E2f7 Ece1 Egr2 Ehd1 Eif2s3x Erdr1x Esyt3 Etv3 F5 Fam117a Fam193b Fam20c Fanca Fbp1 Fkbp8 Fli1
Flrt2 Foxq1 Gbp2 Gbp3 Gdpd3 Gem Gfi1b Ghdc Gm11545 Gm15527 Gm3458 Gpr160 Gpr65 Grk2 H2ax Hba-a1 Hbb-b2 Hbegf Hcar2 Hepacam2 Hfe Hgh1 Hic1 Hlx Hopx
Ide Ifitm3 Ifitm6 Igf2bp3 Igfbp4 Il1b Il1rl1 Il21r Il3ra Il6 Ipo13 Irf5 Itfg2 Itga1 Itpr3 Kif20a Klrb1b Lgals9 Lifr Lig1 Lmtk2 Lncpint LOC102634034 LOC215866 LOC553089
LOC73899 Loxl3 Lrp6 Ltbp3 Map4k1 Marcksl1 Mcm2 Mdga1 Mex3b Mfng Mgl2 Mki67 Mmp14 Mon1a Mras Mrc1 Mrtfa Ms4a8a Msrb1 Mta2 Mag Mucl1 Mx1 Myh10 Myo18a
Naip1 Nav1 Nbeal2 Ncapd2 Nckipsd Neurl1b Nfe2 Nfkb2 Nnt Notch1 Npm3 Nppc Nrg1 Nrip1 Ogt P2rx5 P2ry10 P2ry6 Pabpc1 Pak4 Pald1 Palld Pbk Pbx1 Pcdh7
Pclaf Pdcd1lg2 Pdlim1 Pglyrp1 Pik3r2 Pitpnm1 Pld4 Plekho2 Plk2 Plxdc2 Pmepa1 Pole Polr2a Ppbp Ppp1r13b Ppp1r3d Ppp2r3a Prc1 Prg2 Rab4a Rai14 Rap1gap2 Rasgrp1 Rasl10a Rbpms2
Retnla Retreg1 Rgs10 Ric1 Rnase2a Rps6ka5 Rrm2 Rtkn Ryr1 Sall2 Sec23ip Secisbp2l Septin4 Slamf8 Slc22a23 Gda Mup1 Slc2a6 Slc7a5 Slfn1 Smarcc1 Spc24 Spc25 Spry1 Src
Srp54b Ssbp3 St3gal5 Stab1 Stard10 Stat4 Susd1 Syn1 Tanc2 Tatdn2 Tbcel Tenm4 Tent5a Tiam2 Tk1 Tle1 Tle2 Tmem120b Tmem176a Tmem176b Tmem238 Tmem53 Tns4 Tox3 Tpx2
Treml2 Trp53inp1 Ube2c Ucp2 Unc93b1 Upf1 Vdr Vsig10 Vsig8 Wdfy1 Xist Rad51 Ypel3 Zfp740

Down-regulated or lower (286):
H1f9, Cox6a2, Slc46a3, Gpr137b, Plekhh3, Kdr, Rbp4, Fabp4, BC017158, Nrbp2, Trim6, 1700110K17Rik, Serpinb1a, S100a8, Lyzl4, Mylpf, C030026M15Rik, Ugp2, Ctbs, Milr1, Wwc2, Dlg3, 2610318N02Rik, Klk1b9, Klk1b1,
Cd300ld, Samd9l, Slco2b1, Dgkh, Dmrta2, Ms4a6c, Rnf157, Ndrg2, Eif2s3y, Lgals1, Krt79, Enpp1, Ttc12, Gm16867, Map6, Rgcc, Atp1b1, Ca2, Dusp4, Fam114a1, Xlr, Cyfip2, Krt19, Hyal1, AU016128,
Emp1, Avpi1, Selenop, Fkbp9, Clmb, Ginm1, Slc39a2, Cdkn2b, S1pr2, Igsf6, Prkch, Angptl2, Ankrd37, Zfp41, Arfgef3, Uty, Pvr, Stfa3, Gla, Rtl5, Apoa4, Lrg1, Nrg4, Slpi, Abhd15,
Mcam, H2ac18, Nqo1, Stra6l, Bcl2, Prelid2, Atp10a, Prag1, Clec5a, Gpr137b-ps, Pam, Il1r2, Rac3, Pacc1, Gpnmb, Polr1has, Igf1, Sqle, Ear1, Sh2b2, Ly96, Raet1a, Il1rn, Tspan15, Hgsnat,
Npas2, Ogfod3, Gm8350, Gadd45g, Lta, Klk1b26, Ahnak2, Saa3, Ndrg1, Bcar1, E230032D23Rik, Nupr2, Gm20559, Bmx, Cela1, Cbr2, Met, Iqcc, Gstm2, Chpt1, Fos, Zfp358, Aqp2, Pycard, Oit3,
Ifi202b, Lgals3bp, P2ry1, Rpl39l, Plpp3, Tmem9, Upp1, Rsph9, Itgam, Ppic, Fam181b, P4ha2, Ms4a6d, Slc38a12, Mxi1, Igf2bp2, Crisp1, G530011O06Rik, Nhlrc3, Astx6, Exosc6, Bag2, Wfs1, Tst, Cysltr2,
Padi2, Ly6c1, Slc11a1, Tmem51, Bok, Dennd2a, Gadd45b, Cd276, Prkar2b, Cox7a1, Smpd5, Pcx, Bex1, Thbd, Plscr4, Stxbp5, Isg20, Ralgapa2, Dock2, Egfbp2, Smtnl2, Ltc4s, Slc67a2, Serpine1, Flvcr2,
Fah, Cd28, Zfp696, Il18, Fam20a, Ppp1r3b, Fdps, Gask1b, Tm2d1, Ffar2, Lrp8, Plau, Pdp1, F13a1, Lrpap1, Fstl1, Etfrf1, Pecam1, Lss, Lcn2, Adgre1, Vps33b, Npl, Gal, Rab34,
Pdxp, Lrrc27, Snx24, Cck, Tbc1d2, Havcr2, A930007A09Rik, Aopep, Jun, Cd200, Zfp626, Mfsd6, Slc16a7, Klra9, Ly75, Cyp26b1, S100a9, Kdm5d, Fcna, IL1F9, Spata7, Htr2b, Gnb1l, Bhlhe41, Mfge8,
Glipr1, Hsd11b1, Ly6i, Perp, 3830612M24, Dhcr7, Stx11, Hcst, Ceacam1, Cited4, Pgf, Cdc42ep3, Prom1, Ly9, Mpst, Suclg2, Klrb1a, Clec4e, Hba-a2, Adcy3, Stamos, Mreg, Sdc4, Ttyh2, Il31ra,
Gm14322, Hal, F3, Stfa2l1, Ccnd1, Ms4a7, Acat3, Nhsl3, Zdhhc18, Egln3, Ces2c, Hp, Pdgfc, Junos, Cfb, Adhfe1, Snx22, Ctsk, Lrmda, Taf1b, Mmp13, Gstm5, Marco, Slx1b, Mpzl1,
2310068C19Rik, Adgb, Cst7, Tmem198b, Parp16, Pparg, S100a1, Atp23, Prickle2, Sox7, Adm
